Organism: Homo sapiens
Source: CM4AI KOLF21J CRISPRi Gene Perturbation Atlas, Harmonizome

Up-regulated genes (233):
A3GALT2, ABCA4, ABCA9, ABCC3, ACVRL1, ADGRG1, ADH1C, AGTR1, AKR7A3, AMER2, AMIGO1, AMPD1, ANGPTL5, ANKRD2, ANKRD30B, ANKRD62, ARID5A, ARL13A, ARLN, ARSL, ATP9B, ATR, BAHCC1, BEST3, BPIFB1,
BTBD16, CARD16, CARD18, CARD6, CBX1, CBX8, CCDC170, CCDC83, CD80, CELF6, CFAP45, CHRNA1, CIDEA, CKM, CLBA1, CLDN5, CMTM7, COL17A1, CPA1, CPLX4, CRADD, CREB3L3, CRYGA, CTRC, CTSS,
CXCL1, DAO, DDC, DDX47, DHRS4L2, DNAH2, DNAI7, DOK2, DPYSL2, DYNLL2, EDDM3A, EGR4, ENKUR, ERAP2, ERICH6B, FAM81B, FMO2, FMOD, FNDC7, FOXP3, FOXQ1, FREY1, FRMD7, FUT1, FUT6,
GAB4, GGTA1, GLYATL1B, GOLGA6D, GOLGA6L7, GPR6, GRM6, GRXCR1, GYS1, GZMM, H4C12, HBA1, HBZ, HEATR9, HEPACAM, HOXD1, HRG, HS6ST2, HS6ST3, IFITM10, IGFL2, IL1RAP, IL6, IRAG1, ISLR2,
ITCH, IZUMO4, KBTBD7, KCNA1, KCNA6, KDM8, KIAA1755, KLK12, KLRG2, KRABD4, KTN1, KY, LEP, LILRA6, LMF1, LOC107986837, LOC124906010, LRRC61, LRRK2, LRTM2, LUC7L, MAGEB17, MAPK7, MATN1, MCHR2,
MGAT4D, MUC5B, MYBPC3, NKX2-2, NKX2-8, NKX6-2, NOP9, NPIPA8, NPIPB9, NPNT, NPY2R, OC90, OR11A1, OR14A2, ORM1, OSGIN1, PARD6G, PAX5, PCDHB1, PCDHB6, PHOX2A, PIK3C2G, PLCB2, PLCXD3, PNLIPRP3,
PPFIA2, PPFIA3, PPP2R2C, PRAP1, PRODH, PROP1, PRR22, PSMG4, RANBP3L, RASGRP3, ROR2, RPLP2, RSF1, RSPO4, S100A14, SACK1A, SAG, SCARB2, SEC24D, SEMA3A, SERPINE3, SH3KBP1, SHQ1, SIM2, SLC10A6,
SLC18A2, SLC22A4, SLC22A9, SLC28A2, SLC28A3, SLC38A11, SLC4A1, SLC51B, SLC6A20, SLCO2B1, SLFN14, SMCO1, SMIM20, SMLR1, SNAP91, SOAT2, SP7, SPATA31H1, SPATA46, SPDYE6, SPHK1, SPMIP2, SPMIP3, SPMIP9, SSTR1,
ST8SIA4, STH, TAS2R13, TBC1D21, TCEAL5, TCN2, TDG, TEKTL1, TESPA1, TEX11, TEX29, TEX53, THPO, TLDC2, TM4SF4, TMA7, TMEM276-ZFTRAF1, TOPAZ1, TRIM44, TSPAN19, TTC23, TWIST1, VIT, WBP11, WNT8B,
YTHDC1, ZAP70, ZAR1, ZC2HC1B, ZC3H10, ZNF180, ZNF705B, ZNF711

Silenced gene: NFXL1
